Gene list: Ralimetinib dimesylate_A-427
Species: Homo sapiens
Database: Harmonizome dataset Tahoe Therapeutics Tahoe 100M Perturbation Atlas
Description: Ralimetinib dimesylate perturbation in A-427 cell line (Tahoe Therapeutics)
Set type: drug perturbation
Association: gene-drug perturbation associations by differential expression of gene following drug perturbation
Measurement: gene expression by RNA-seq

Increased expression (100):
RPS12, DCBLD2, PDE4D, RPL37A, RPS3, WWOX, EIF3A, PCDH9, LRRTM4, TMEM41B, PDGFC, RPL23, ITGB1, HNRNPH1, TMSB10, NPM1, HSP90AA1, GASK1B, PRELID2, TNPO1, ROBO2, BCHE, SMYD3, RPL37, RPS17,
RPS7, RPL26, YWHAZ, RPL9, RPS8, RPL36, NFIA, OGA, SREK1, HMGB2, RPS19, NR2F1, MTAP, KLF6, TM7SF3, TM9SF3, EGLN1, STAT1, NAP1L1, EPHA6, NRXN3, THSD7A, E2F7, PNN, ATP11A,
ANP32B, MXI1, FANCL, MBD5, MATR3, CRISPLD1, RPL12, CISD1, NEGR1, YAP1, ELF2, ATAD2, SET, MEF2C, SMC4, THOC1, PTMA, YBX3, HNRNPU, RPL7, TCF25, CIP2A, RPL18, MYL6, SMC1A,
EDARADD, FAR1, CHD1, ANKRD11, ZNF326, BTAF1, SPTBN1, PTMS, NFE2L2, NCAPG2, EIF3I, EFR3A, SERINC1, SDK1, NCKAP1, PDE4B, TAF15, NUP54, MKI67, SYNCRIP, RPLP2, NEMF, HMGN2, METTL15, CEP152

Decreased expression (100):
GAPDH, AREG, SLC2A3, SEMA3A, PABPC1, MMP12, ALDH1A1, SLC38A2, ACTG1, SMURF2, ATP5F1B, RERE, CCN2, PHLDA1, USP34, RAB7A, FBXO11, RASAL2, BIRC6, SERPINB2, SCD, CLDN1, POTEF, ANXA1, ERC1,
GJA1, ERBIN, EGR1, HMGA1, EEF2, UBC, CELF2, UAP1, MAP1LC3B, RHOA, TGM2, MYL12B, PTGES3, TAOK1, RAB10, EIF4G3, PICALM, SYT1, AHNAK, ANKHD1, PCBP2, NLGN1, WNK1, GSK3B, SRGAP1,
ADIPOR2, LRPPRC, HUWE1, SLC7A11, PFN1, ANKRD17, IFIH1, SEMA3C, NR5A2, RPL8, TM4SF1, CCT4, HSPA9, ASH1L, EHBP1, HMGCS1, HNRNPC, PACS1, ASXL2, SBNO1, PLK2, LMO7, NF1, TXNRD1, DPYD,
PTK2, SRPK2, TANC2, ACLY, POLR2A, SPAG9, H1-0, MAP4, BAZ2A, RAB1A, HERC4, RBMX, BPTF, ATF6, EGFR, RNF213, UBE2E2, AFF4, SETX, HSPA4, PGK1, VDAC1, MACF1, SMCHD1, FAM168A
